Set: MGS608 Human old quad 1h ischaemia ischemic preconditioning v healthy GSE21164
Species: Homo sapiens
Database: Enrichr library SysMyo Muscle Gene Sets
Study: GSE21164
Set type: genes differentially expressed in disease samples or models against controls
Resource: http://sys-myo.rhcloud.com/

Down-regulated or lower (38):
- APOL5 (apolipoprotein L5)
- B3GLCT (beta 3-glucosyltransferase)
- BLOC1S2 (biogenesis of lysosomal organelles complex 1 subunit 2)
- BNC2 (basonuclin zinc finger protein 2)
- CCDC110 (coiled-coil domain containing 110)
- DNM3OS (DNM3 opposite strand/antisense RNA)
- FAAH2 (fatty acid amide hydrolase 2)
- FGR (FGR proto-oncogene, Src family tyrosine kinase)
- GCK (glucokinase)
- GOLGA8A (golgin A8 family member A)
- HOXB-AS1 (HOXB cluster antisense RNA 1)
- HPGD (15-hydroxyprostaglandin dehydrogenase)
- IFI44L (interferon induced protein 44 like)
- MAP1B (microtubule associated protein 1B)
- MYL6B (myosin light chain 6B)
- MYLK4 (myosin light chain kinase family member 4)
- NKILA (NF-kappaB interacting lncRNA)
- NME9 (NME/NM23 family member 9)
- PER1 (period circadian regulator 1)
- PKD2 (polycystin 2, transient receptor potential cation channel)
- PLCB4 (phospholipase C beta 4)
- PLEKHG1 (pleckstrin homology and RhoGEF domain containing G1)
- RAB34 (RAB34, member RAS oncogene family)
- RP11-135A1.2
- RP11-334C17.5
- RP11-33E12.2
- RP11-420A23.1
- RP5-1092A3.4
- SCPEP1 (serine carboxypeptidase 1)
- SH3KBP1 (SH3 domain containing kinase binding protein 1)
- SLFN11 (schlafen family member 11)
- ST6GALNAC2 (ST6 N-acetylgalactosaminide alpha-2,6-sialyltransferase 2)
- STK38L (serine/threonine kinase 38 like)
- STX2 (syntaxin 2)
- TCEAL9 (transcription elongation factor A like 9)
- TENM4 (teneurin transmembrane protein 4)
- THBS4 (thrombospondin 4)
- THY1 (Thy-1 cell surface antigen)
